# LJP006 HEPG2 24H-GSK-1904529A-1.11

Organism: Homo sapiens
Source: Enrichr library LINCS L1000 Chem Pert
Set type: genes differentially expressed after treatment with a drug or compound
Resource: https://clue.io/

Up-regulated or higher (35):
RARRES1, SPON2, MPPED2, IGFBP2, CYP1B1, EEIG1, LIMCH1, HSPA2, SERPINA3, C4BPA, TCN1, ABL1, ACP5, MMP7, DHCR24, ERBB3, ST6GAL1, AKR1C1, CASP2, GFOD1, CD40, PID1, CD44, TXNIP, GSN,
TGM2, TRIM2, MAF, GABRP, DST, LEPR, CYBA, BCL6, SORBS2, FAXDC2

Down-regulated or lower (35):
- AKAP12 (A-kinase anchoring protein 12)
- BHLHE40 (basic helix-loop-helix family member e40)
- CADM1 (cell adhesion molecule 1)
- CD24 (CD24 molecule)
- CXCL10 (C-X-C motif chemokine ligand 10)
- CXCR4 (C-X-C motif chemokine receptor 4)
- EFEMP1 (EGF-like fibulin extracellular matrix protein 1)
- GBP1 (guanylate binding protein 1)
- GCH1 (GTP cyclohydrolase 1)
- GZMB (granzyme B)
- HBD (hemoglobin subunit delta)
- IRF1 (interferon regulatory factor 1)
- LRRN3 (leucine rich repeat neuronal 3)
- MAGEA3 (MAGE family member A3)
- MAL (mal, T cell differentiation protein (MAL blood group))
- MEIS2 (Meis homeobox 2)
- MLEC (malectin)
- NRCAM (neuronal cell adhesion molecule)
- ODC1 (ornithine decarboxylase 1)
- PDGFC (platelet derived growth factor C)
- PFN2 (profilin 2)
- PGK1 (phosphoglycerate kinase 1)
- PHLDA1 (pleckstrin homology like domain family A member 1)
- POSTN (periostin)
- PTGER2 (prostaglandin E receptor 2)
- S100A12 (S100 calcium binding protein A12)
- SERPINE1 (serpin family E member 1)
- SFN (stratifin)
- SGCB (sarcoglycan beta)
- SNX7 (sorting nexin 7)
- SOX4 (SRY-box transcription factor 4)
- TAGLN (transgelin)
- TWIST1 (twist family bHLH transcription factor 1)
- TYRP1 (tyrosinase related protein 1)
- VCAM1 (vascular cell adhesion molecule 1)
